Comprehensive Analyses Interaction Hantaan GSE133634 1
Homo sapiens, Enrichr library RNAseq Automatic GEO Signatures Human

Study: GSE133634
Set type: genes differentially expressed between conditions of a GEO RNA-seq study

Up-regulated or higher (250):
AC004057.1, AC007899.3, AC009022.1, AC037459.4, ACO1, ADAR, ADIPOQ, AGTRAP, AL513412.1, AMER1, ANO4, ANO7L1, APOBEC3C, APOBEC3F, APOBEC3G, APOL1, APOL2, APOL3, APOM, ARL13A, ATF3, B2M, BATF2, BMS1P2, BST2,
BTN3A1, BTN3A2, BTN3A3, CACNG6, CARD16, CASP1, CCL5, CCT6B, CD68, CEBPD, CFB, CIMAP1B, CLDN7, CMPK2, CMTR1, CSF1, CSPG4P3Y, CTB-159G17.3, CTC-360G5.8, CTD-2521M24.13, CX3CL1, CXCL10, CXCL11, CXCL2, DDX60,
DDX60L, DEFB106B, DHX58, DTX3L, EBAG9P1, EFNA3, EIF2AK2, ELAVL4, EPSTI1, FBXO45, FDPSP8, FRG1JP, GBP1, GBP2, GBP3, GIMAP4, GMPR, GRINA, GTF2H2B, H1-0, H2AC14, H2AC17, H2AC18, H2AC19, H2AC20,
H2BC10, H2BC12, H2BC13, H2BC14, H2BC18, H2BC21, H2BC26, H3C12, H3C2, H3C3, H3C4, H3C7, HCG4P5, HELZ2, HERC5, HERC6, HES4, HEXD, HIRA, HLA-A, HLA-B, HLA-C, HLA-F, HNRNPKP1, HOXD4,
HSPE1P10, ICAM1, IDO1, IFI16, IFI27, IFI30, IFI35, IFI44, IFI44L, IFI6, IFIH1, IFIT2, IFIT3, IFIT5, IFITM1, IFITM2, IFITM3, IGLC2, IGLC3, IGLV2-14, IGLV2-23, IKBKGP1, IRF1, IRF7, IRF9,
ISG15, ISG20, JADE2, KAT2A, LAP3, LGALS3BP, LGALS9, LIPA, LPXN, LSMEM1, LY6E, MAK16, MAMLD1, MILR1, MOV10, MRPL32, MRPL39, MX1, MX2, MYD88, NEK2P4, NLRC5, NMI, NPIPA7, NPM1P39,
NT5E, OAS1, OAS2, OAS3, OASL, OR10P1, OR2A20P, ORMDL1, OTOGL, PARP10, PARP12, PARP14, PARP9, PI4K2B, PITX3, PLEKHA4, PLPPR1, PLSCR1, PML, PMP22, PNPT1, PPP1R27, PSMB10, PSMB8, PSMB9,
PSME1, PTGS1, PTGS2, RAB8B, RBMY1A1, RIGI, RIMBP3, RNASE9, RNF114, RNF213, RP11-248J23.7, RP11-528A10.2, RP11-641D5.1, RP11-722G7.1, RP11-814E24.3, RP11-820K3.2, RP5-916O11.3, RPL21P135, RSAD2, RUMY4, SAMD9, SAMD9L, SAMHD1, SAT1, SECTM1,
SHFL, SIK1, SLC15A3, SLC25A28, SLC7A2, SMG1P2, SMG1P4, SMIM1, SMTNL1, SOCS3, SP110, SRGN, SRPX, STAT1, STAT2, TAP1, TAP2, TAS2R14, TAS2R64P, TDRD9, TEKTIP1, THEMIS2, TLDC2, TMEM140, TNFAIP2,
TNFRSF6B, TNFSF10, TRANK1, TREX1, TRIB1, TRIM14, TRIM21, TRIM22, TRIM25, TRIM6, TSC22D3, TXNIP, TYMP, UBA7, UBE2L6, UNC93B1, USP18, VCAM1, VN1R104P, XXBAC-BPG246D15.9, ZC3H12C, ZC3HAV1, ZIM3, ZNF35, ZNRF2

Down-regulated or lower (250):
A3GALT2, ABHD17AP9, AC016577.1, AC023491.2, AC026348.1, AC069513.1, ACKR1, ACOT1, ACY3, AGER, AL358852.1, ALDH1A1, ALPI, ANKHD1-EIF4EBP3, AP4M1, ARGFX, B4GALT6, BCLAF1P2, BNIP3P1, BRCC3, BRK1, BTBD10, BTBD16, BTBD3, C19orf33,
C1orf115, C1QL4, C20orf204, CASTOR2, CCDC157, CCL14, CDHR5, CENPS, CFC1B, CH17-124M20.1, CH17-258A22.4, CH17-333M13.1, CHADL, CICP26, CISD3, CLCN4, CLEC18C, CLEC4G, CMTM5, COL12A1, COL3A1, COX5A, CREM, CT47A12, CTC-250P20.1,
CTC-539A10.7, CTD-2537I9.19, CTD-3138B18.4, CYBRD1, CYP4F22, DACH1, DDI1, DIO3, DMRTA2, DNAAF3, DNAJC25-GNG10, DOK1, DRC10, DTYMK, DUX4L4, DUX4L8, ECEL1, EEF1A1P5, EEIG1, ELOA3BP, ENDOG, ENHO, EPOR, FAHD2CP, FAM25BP,
FBXW10B, FCRLB, FGF16, GAL3ST4, GATA3, GCAT, GCDH, GDF6, GDPD3, GJA4, GJA5, GPRC5C, GUSBP9, H4C13, H4C15, HES2, HES5, HES6, HLX, HSD17B14, HSPB9, IGHA2, IGHG2, IGKC, IGKV1-27,
IL12A, INSL3, IRX5, ITGA6, JMJD7, KAT5, KCTD7, KHK, KIR3DP1, KLHL24, KRT14, KRT16, KRT17, KRT27, KRT5, KRT6A, KRT6B, KRT6C, KRT8P22, LAPTM4A, LFNG, LINC03124, LMTK2, LOXL3, LRIT2,
LUM, LYZ, MAGEL2, MAP6, MARS2, MDP1, MEX3B, MGMT, MMP28, MROH7-TTC4, MSTO1, MT-ATP8, MT-CO2, MT-ND3, MT-ND4L, MTATP6P1, MTM1, MTNAP1, MTND1P23, MTRNR2L1, MTRNR2L8, MVD, NATD1, NBPF22P, NBPF6,
NLRP6, NPTN, NPY4R2, NUTM2E, NXF2, OR10AH1P, OR13E1P, PAK1IP1, PCDH12, PCED1B, PDE3A, PFKFB1, PKDCC, PLGLB2, PLPPR3, PODN, POSTN, POTEH, PPIEL, PPM1M, PPP1R1A, PRAMEF26, PRR21, PRSS33, PTH2,
RAB3IL1, RBBP8NL, REEP6, RNF5, RP11-1035H13.3, RP11-1223D19.6, RP11-124L9.6, RP11-1415C14.4, RP11-157F24.1, RP11-15K19.2, RP11-315D16.2, RP11-402G3.3, RP11-402P6.9, RP11-46A10.6, RP11-723O4.6, RP11-73B2.3, RP11-823P9.3, RP11-848G14.2, RP11-887P2.3, RP11-95M15.2, RP11-96A1.4, RP13-395E19.2, RP5-1061H20.3, RP5-965K10.3, RPL13AP3,
RPS2P45, S100A10, S100A8, S100A9, SARDH, SCGB3A1, SCT, SDHAF3, SDHAP2, SELENOH, SKAP2, SLC16A8, SLC35F3, SLC38A8, SMIM10L2A, SMPD2, SP6, SPATC1, SPDYE2, SPRR2E, SPRY2, SPSB3, SPTBN2, SPTSSA, STN1,
STRA13, SWI5, SYNC, SYT7, TEKT5, TGIF2-RAB5IF, THRSP, TMED7-TICAM2, TMEM160, TMEM86B, TNPO1P3, TRIM49, TSPY10, TUBB3, UBAC1, UBE2Q2P6, UNC93A, USP17L4, WNT9A, ZBTB49, ZMYND11, ZNF648, ZNF75A, ZNF837, ZNF85
